Organism: Homo sapiens
Source: Harmonizome dataset Tahoe Therapeutics Tahoe 100M Perturbation Atlas
Set type: drug perturbation
Association: gene-drug perturbation associations by differential expression of gene following drug perturbation
Measurement: gene expression by RNA-seq

Increased expression (100):
- HMGA2 (high mobility group AT-hook 2)
- VEGFA (vascular endothelial growth factor A)
- MMAB (metabolism of cobalamin associated B)
- SRRM2 (serine/arginine repetitive matrix 2)
- HLA-C (major histocompatibility complex, class I, C)
- EGFR (epidermal growth factor receptor)
- MCL1 (MCL1 apoptosis regulator, BCL2 family member)
- FN1 (fibronectin 1)
- LOC112694756 (uncharaterized LOC112694756)
- BNIP3L (BCL2 interacting protein 3 like)
- HSPA8 (heat shock protein family A (Hsp70) member 8)
- TTC28 (tetratricopeptide repeat domain 28)
- HIVEP2 (HIVEP zinc finger 2)
- FMNL2 (formin like 2)
- PPP1R15A (protein phosphatase 1 regulatory subunit 15A)
- IL33 (interleukin 33)
- ARHGAP22 (Rho GTPase activating protein 22)
- IFIT2 (interferon induced protein with tetratricopeptide repeats 2)
- PLEC (plectin)
- SMTN (smoothelin)
- ANKRD36 (ankyrin repeat domain 36)
- HDAC9 (histone deacetylase 9)
- SH3PXD2A (SH3 and PX domains 2A)
- SMOX (spermine oxidase)
- ITGA1 (integrin subunit alpha 1)
- ZNF638 (zinc finger protein 638)
- NR4A3 (nuclear receptor subfamily 4 group A member 3)
- FNDC3A (fibronectin type III domain containing 3A)
- FTH1 (ferritin heavy chain 1)
- CEMIP (cell migration inducing hyaluronidase 1)
- EPAS1 (endothelial PAS domain protein 1)
- ERN1 (endoplasmic reticulum to nucleus signaling 1)
- ARHGAP21 (Rho GTPase activating protein 21)
- ITSN2 (intersectin 2)
- IGF2 (insulin like growth factor 2)
- GYS1 (glycogen synthase 1)
- SEPTIN9 (septin 9)
- PHC2 (polyhomeotic homolog 2)
- PRRC2A (proline rich coiled-coil 2A)
- EIF4H (eukaryotic translation initiation factor 4H)
- EEF2 (eukaryotic translation elongation factor 2)
- GFPT2 (glutamine--fructose-6-phosphate transaminase 2)
- ARHGEF2 (Rho/Rac guanine nucleotide exchange factor 2)
- KDM7A (lysine demethylase 7A)
- STC1 (stanniocalcin 1)
- MAML2 (mastermind like transcriptional coactivator 2)
- MAP4K4 (mitogen-activated protein kinase kinase kinase kinase 4)
- MYO9A (myosin IXA)
- SNX9 (sorting nexin 9)
- PLPP3 (phospholipid phosphatase 3)
- RASSF8 (Ras association domain family member 8)
- HLA-E (major histocompatibility complex, class I, E)
- HIPK3 (homeodomain interacting protein kinase 3)
- KIRREL1 (kirre like nephrin family adhesion molecule 1)
- AP2M1 (adaptor related protein complex 2 subunit mu 1)
- MAGI2 (membrane associated guanylate kinase, WW and PDZ domain containing 2)
- WIPI1 (WD repeat domain, phosphoinositide interacting 1)
- SPSB1 (splA/ryanodine receptor domain and SOCS box containing 1)
- COL5A3 (collagen type V alpha 3 chain)
- PLEKHM1 (pleckstrin homology and RUN domain containing M1)
- HIPK2 (homeodomain interacting protein kinase 2)
- FYN (FYN proto-oncogene, Src family tyrosine kinase)
- SON (SON DNA and RNA binding protein)
- PPP1R18 (protein phosphatase 1 regulatory subunit 18)
- JARID2 (jumonji and AT-rich interaction domain containing 2)
- FAM219A (family with sequence similarity 219 member A)
- SPTY2D1 (SPT2 chromatin protein domain containing 1)
- CUL4A (cullin 4A)
- IFIT1 (interferon induced protein with tetratricopeptide repeats 1)
- RUSC2 (RUN and SH3 domain containing 2)
- KIAA1217 (KIAA1217)
- ZNRF1 (zinc and ring finger 1)
- YEATS2 (YEATS domain containing 2)
- PER2 (period circadian regulator 2)
- CDR2L (cerebellar degeneration related protein 2 like)
- PCF11 (PCF11 cleavage and polyadenylation factor subunit)
- NR4A1 (nuclear receptor subfamily 4 group A member 1)
- PHLDB1 (pleckstrin homology like domain family B member 1)
- AMPD3 (adenosine monophosphate deaminase 3)
- PRKAR1A (protein kinase cAMP-dependent type I regulatory subunit alpha)
- CEP250 (centrosomal protein 250)
- SLC2A13 (solute carrier family 2 member 13)
- CHD1 (chromodomain helicase DNA binding protein 1)
- MAPKAPK2 (MAPK activated protein kinase 2)
- TLE5 (TLE family member 5, transcriptional modulator)
- RNF150 (ring finger protein 150)
- ERCC1 (ERCC excision repair 1, endonuclease non-catalytic subunit)
- UBTD2 (ubiquitin domain containing 2)
- NFE2L1 (NFE2 like bZIP transcription factor 1)
- ARID1A (AT-rich interaction domain 1A)
- NUMA1 (nuclear mitotic apparatus protein 1)
- PLXNA3 (plexin A3)
- PGM3 (phosphoglucomutase 3)
- SF3A1 (splicing factor 3a subunit 1)
- DAB2IP (DAB2 interacting protein)
- CCDC146 (coiled-coil domain containing 146)
- RSRP1 (arginine and serine rich protein 1)
- DOCK1 (dedicator of cytokinesis 1)
- ITGB3BP (integrin subunit beta 3 binding protein)
- MGLL (monoglyceride lipase)

Decreased expression (100):
VIM, GAPDH, COL1A1, INHBA, MMP1, HSPA5, COL6A3, TMSB10, SERPINE1, HSP90B1, COL1A2, SPARC, PTMA, PRKG1, FTL, EMP1, AHNAK, TIMP1, TPT1, FNDC3B, TGFBI, HLA-B, CALU, CALR, EXT1,
CALD1, CANX, RPL23, MAP1B, PKM, B2M, ABI3BP, NALF1, UACA, PLOD2, ELL2, SEPTIN11, LDHA, S100A6, TFPI, GREM1, PGK1, RPS6, POTEF, ERO1A, ALCAM, TPM4, RPS24, AKAP12, DST,
FBN1, CAV1, ADGRB3, RPLP1, TM4SF1, LGALS1, RPL34, RPS8, RPS19, ANXA2, IER3, CDH13, H1-0, YWHAZ, RPL35A, ADAMTS6, EIF1, HSP90AB1, PRSS23, MED13L, ENO1, SASH1, PAPPA, RPL12, ZEB1,
COL3A1, ARPC2, TRIO, PDE4D, TPI1, UBC, ANKRD28, MACF1, RAI14, GOLGA4, DCBLD2, P4HA1, USP3, RRBP1, NUCKS1, SLC8A1, HLA-A, AP3B1, RICTOR, EIF4A1, LIMS1, RPL32, WSB1, MBNL1, COL4A1

Gene set: Elagolix sodium_hTERT-HPNE
Elagolix sodium perturbation in hTERT-HPNE cell line (Tahoe Therapeutics)
